# flumequine-1429

Organism: Homo sapiens
Source: Harmonizome dataset CMAP Signatures of Differentially Expressed Genes for Small Molecules
Set type: small molecule perturbation
Association: gene-small molecule associations by differential expression of gene following small molecule perturbation
Measurement: gene expression by microarray

Increased expression (99):
ABI2, ALKBH4, ALPK1, AP1G2, ARPC4, BNIP1, BRAP, BSCL2, C2orf68, CA5BP1, CARD14, CARHSP1, CCHCR1, CIDEC, CLCN7, COG7, COL10A1, COX5B, CREB3, CRK, CSTF2T, CYTH4, DHODH, DHX34, EEF1D,
EHMT2, ELF2, F3, FKBPL, FSCN1, GCAT, GNA12, GOLGA1, GPSM3, GTF3C2, HACD3, HIVEP3, KIF14, KMT5A, LBR, MAFF, MAP4, MAPKBP1, MED16, MED18, METTL13, NADK, NCAPH2, NCOA3, NEDD9,
NOTCH1, NPAT, NSD3, OSBPL3, P2RX5, PAGR1, PCSK7, PKNOX1, PML, PRKAA1, PRKAG2, PRMT7, PTGDS, PTPN22, PWP2, QTRT1, RAB11B, RAB8B, RASSF4, RBFOX2, REV1, RHOC, RHOH, RSL1D1, SELENOW,
SETD4, SHARPIN, SLC25A46, SLC5A3, SND1-IT1, SNORA21, SNX3, SRRT, TBC1D13, TBC1D22A, THBS3, TIMM8A, TRA, TRABD, TRIM68, TRIP10, TSSC4, TTLL4, TUBB3, UBE4B, VARS1, VPS13D, WWC3, ZNRD2

Decreased expression (100):
DMXL1, ZCCHC8, THOC7, RACGAP1, MORC3, CFL1, MAGOHB, CARD9, CTH, POTEKP, RBL1, MYO9A, CNIH1, NAE1, MCTP1, RP2, TBPL1, ZCCHC2, DCK, MRPL33, FBXW12, RWDD3, DBF4, MYL12A, SDHAF3,
VRK2, SHCBP1, REV3L, RPS14P3, ACADM, AP1AR, ANKRA2, TMEM184C, HERC1, TFB2M, ZEB2, NRIP1, CPOX, DNMT1, TUBA1A, ABHD3, ANKRD46, TTI1, HMGB2, TMEM38B, TBL1XR1, FUBP3, DENND4A, MAD2L1, MGAM,
DPYD, CDC73, LTN1, NAA50, CCDC90B, PIBF1, MTMR6, MLPH, NFE2L2, TRHDE, MAGT1, RANBP6, PARG, PCNP, KRCC1, CHAC1, PELI2, MYL12B, KCNS1, NMI, GOLPH3, SLC10A1, CTR9, CASP8AP2, SLC35F2,
ACSL4, RCOR1, CCDC91, EIF2AK3, NAA16, GUSBP3, IMPACT, ZNF217, LACTB2, TXNDC15, USP6, XBP1, STXBP3, STK39, RCBTB1, LYZ, TTF2, UTP11, CENPQ, ATP8B1, TM9SF2, ALG6, ACOT9, YARS2, RPRD2
